Set: MAPK14.TGFBR1 CPC018 NPC 24H:BRD-K56596464-004-05-7:10
Species: Homo sapiens
Database: KEA3, L1000FWD kinase drug targets library
Content: genes that change under drugs that target the kinase (L1000)

Genes (453):
A2M ABCC3 ABCC5 ABCC6 ABCG1 ACAT1 ACSL3 ACTB ADGRA3 ADGRF5 ADGRG2 ADH1B ADI1 AGT AHNAK AIDA AKAP12 ALDH1A3 ALDH3A2 ALDH6A1 ALDH8A1 ALDOB ALOX15B AMD1 AMIGO2
ANP32B AOC1 APOA1 APOC1 APOC2 APOD APOM ARAP2 AREG ARG2 ARHGEF3 ARMCX1 ASAH1 ASCL1 ASPH ASPN ATP1B3 ATP2B1 ATP6V0E1 ATP6V1A AZGP1 B3GNT2 BAMBI BDH1 BHLHE41
BHMT2 BMP7 BRD4 BTG2 C1D C3 C5 CADM1 CALB1 CALML5 CALR CAP2 CAPN2 CASK CAST CCDC92 CCL18 CCND2 CD34 CD99 CDC25B CDC42EP4 CDC50B CDCA4 CDH2
CDKN1B CEACAM1 CEBPB CEP57 CERS6 CES1 CES2 CETN2 CHI3L1 CHST1 CHST2 CISD1 CLCA1 CLDN8 CLIC5 COL21A1 COL6A2 COPA CRIP2 CRIPT CRK CSNK1E CST1 CST6 CXADR
CXCL12 CXCL8 CYB5A CYB5R1 DCUN1D4 DDC DDX21 DDX3Y DEFB1 DEPTOR DHRS2 DKK4 DLK1 DMAC2L DMBT1 DMD DMTF1 DNAJC15 DTL DUSP11 DUSP6 EAF2 ECM2 ECPAS EFEMP1
EFNA5 EFS EGFL6 EGR1 EIF1AY ELK3 EMX2 ENC1 ENO1 ENPEP EPCAM ERBB2 ERBB4 ERVMER34-1 ESR1 ETV5 EYA2 F2RL1 FABP3 FABP4 FABP5 FABP7 FASTKD5 FBLN1 FBLN5
FBP1 FCGBP FEZ2 FGF13 FGFR3 FHL1 FLRT2 FMO1 FMO2 FN1 FOLR1 FOSL2 FOXO1 FZD7 GABBR2 GABRE GABRP GADD45B GALNT1 GALNT12 GAPDH GAS1 GAS7 GLRX GNAS
GOLM1 GPC4 GPM6A GRB10 GRB7 GSN GSTA1 GSTT1 GUSBP3 H1-0 H1-2 H2BC12 H2BC5 HBB HELLS HLA-DMA HMOX1 HP HSD17B2 HSD17B6 HYOU1 ICAM1 ID4 IGF2BP3 IL13RA1
IL6ST INPP4A INTS3 IRAG2 ISLR ITGA8 ITM2A ITM2C KAT6B KIAA0753 KIF14 KLF4 KLF6 KLHL24 KLK5 KLK6 KNG1 KRT17 KRT19 KRT6B KRT7 KRT8 KRT81 LAMP3 LAPTM5
LCN2 LEPROT LGALS3 LGALS8 LIMCH1 LMO4 LOXL1 LPL LRP2 LRRC17 LRRFIP1 LRRN3 LZTFL1 MAB21L2 MAN1A1 MAN1C1 MAP1B MAP4K4 MARCKS MARCKSL1 MATN2 MCL1 MDK ME1 MEOX1
METRN MICALL2 MNAT1 MOCOS MPP1 MPPED2 MRPS10 MSRB1 MT1E MTFR1 MTSS1 MUC1 MXRA5 MYOF NAMPT NASP NAT8 NBPF10 NCAM1 NDN NDRG2 NEFL NFATC3 NFE2L3 NFIB
NLGN4X NNMT NONO NPEPL1 NPM1 NPR3 NPTX2 NPY NR1D2 NR2F2 NR4A2 NT5DC2 NTRK2 NUP85 NUP98 NYNRIN OLR1 OPN3 OSBPL3 OXCT1 PADI2 PAFAH1B1 PAH PARP2 PBLD
PBX1 PCP4 PDE10A PDZK1 PDZK1IP1 PEG3 PHYH PICALM PIP PKIA PLIN2 PLK1 PLP2 POLD4 POLR2K PON2 POU4F1 PPIF PPOX PPP1CB PRKACB PROM1 PRSS12 PSAP PSAT1
PSCA PSMB9 PTCH1 PTGER2 PTMA PTN PTPN13 PTPRF PYGB QKI RAC2 RARRES1 RASA1 RASA4 RBBP8 RBKS RBMS1 RBPJ RGS4 RGS5 RNASE1 RNF43 RPL27A RPL38 RPS11
RPS4Y1 RRAGD RRM1 RTN1 RUFY3 RUNDC3B S100A14 S100P SASH1 SCRN1 SEC14L1 SEC23B SELENOP SEMA3C SEPTIN10 SERHL2 SERPINB2 SERPINF1 SHC1 SIX1 SLC17A3 SLC1A1 SLC26A2 SLC27A2 SLC2A10
SLC46A3 SLC47A1 SLC5A3 SLC7A5 SLPI SMAD7 SNX7 SOSTDC1 SOX17 SOX9 SPINK1 SPINK2 SPINT2 SPRED2 SPTLC2 SRGN SRPRB SSPN STC2 SYBU SYNGR3 TAGLN2 TBC1D9B TCN1 TES
TFAP2B TFPI2 TGFBI TIMP1 TIMP3 TKT TLE4 TMEM45A TMEM47 TNC TNFRSF21 TNS1 TP53I3 TPBG TPD52 TPD52L1 TPPP3 TPSAB1 TPSB2 TRAPPC6A TRIM14 TRIM2 TRIM22 TSPAN13 TSPAN7
TSPYL5 TUSC3 TXNIP UAP1 UBE2E3 UBR7 UBXN4 UFC1 UGCG UGT2B15 USP1 VAMP1 VCAM1 VCAN VDAC1 VGLL1 VSNL1 VWA5A WFDC2 WIPF1 WNK1 WNT5A XIST YWHAE YWHAZ
ZDHHC6 ZMIZ1 ZW10
